# CPC015 A375 6H-reserpine-10.0

Organism: Homo sapiens
Source: Enrichr library LINCS L1000 Chem Pert
Set type: genes differentially expressed after treatment with a drug or compound
Resource: https://clue.io/

Up-regulated or higher (25):
HFE APOE ANK2 HSPH1 HSP90B1 C5 CLTA DHRS12 CLEC16A ALG8 CIZ1 NOTCH1 ADH5 MELK GYS1 ABCC8 PTK2B DNTTIP2 SLC27A3 AMOT ARID1A EPOR NAXD DDX4 DICER1

Down-regulated or lower (23):
ADRA1A, AP1M2, ARHGAP25, CCDC25, CCL27, CCL4, CMAS, EID1, FLAD1, GPR161, HAX1, HBB, HTR5A, IL16, ITGA2B, ITSN1, LPGAT1, MYO1F, NIPSNAP1, NMT1, OLFML2B, PRL, PRR14
